Microglia (Type 2) Gene Module From Human Brain PMID20616000
Mus musculus, Enrichr library HDSigDB Mouse 2021

Study: PMID:20616000
Set type: gene signatures collected for Huntington's disease research
Resource: https://www.hdinhd.org/

Genes (118):
Acta2 Adamts1 Adm Angpt2 Angptl4 Anxa1 Anxa2 Apold1 Bag3 Bcl6 Btg2 C5ar1 Ccl2 Ccn1 Cd44 Cd93 Cdh5 Cdkn1a Cebpb Cebpd Cfhr4 Chsy1 Cldn5 Clic1 Col4a1
Col4a2 Colec12 Cp Crispld2 Cspg4 Cxcl3 Cyp1b1 Dcn Ddr2 Depp1 Dnajb1 Dusp1 Ecm2 Emp1 Eng Epas1 Flna Fn1 Fos Gadd45a Gadd45b Gem Gja4 Hilpda Hspa1a
Hspa1b Hspb1 Icam1 Icam2 Id1 Id3 Ifitm1 Ifitm2 Igfbp4 Il1r1 Il1rl1 Itpr3 Junb Klf4 Lgals3 Lrrc32 Maff Marchf3 Mcl1 Mgp Mthfd2 Myh11 Myof Nfil3 Niban1
Pdlim1 Pecam1 Pfkfb3 Pla1a Plin2 Pln Plp2 Plscr1 Pnp Podxl Pxdc1 Rbpms Rgs1 Rhob Rnase4 S100a10 Sat1 Serping1 Shc1 Sik1 Slc39a14 Slco4a1 Smad6 Smtn Srgn
Tagln Tagln2 Tap1 Tgm2 Timp1 Tiparp Tm4sf1 Tnfrsf10b Tnfrsf1a Tnfrsf1b Tpm2 Tubb6 Vcam1 Vim Vwf Ybx3 Zfp36 Zfp36l2
